# 28d SUL

Organism: Rattus norvegicus
Source: Enrichr library TG GATES 2020
Set type: genes differentially expressed in rat or human cells and tissues after a compound
Resource: https://toxico.nibiohn.go.jp/english/

Genes (623):
Pira2, Exosc3, Ppa1, Np4, Adam9, Ly6e, Gnat1, Msn, App, Scap, Arid5b, Ppp2r1b, Cyp4f17, Lpl, Rnpepl1, Clec4a3, Rgs4, Ubl4a, Znrf1, Lgals3, Cmtm7, Zfp729, Cybb, Rcbtb2, Hmox1,
Sema4a, LOC102555928, Gimap4, Cert1, Serpina11, Btbd17, Hsd11b2, Nudt14, Spin2b, Plau, Tm7sf2, Timp1, Klhl7, Elovl5, C2cd2, Slc17a4, Efemp2, Tmem163, Laptm5, Cyp51, Lgals3bp, Insig2, Rps6ka3, Cd52, Serpina7,
Mgll, RT1-Db1, Cd74, Cryz, Irx1, Tent2, Cyp2f4, Ppp4r2, Smyd2, Igsf10, Psmc6, C1qtnf1, Srsf1, Dusp7, Trhde, Praf2, Gpnmb, Unc93b1, Echdc2, Esr1, Tff3, Lamc2, Enc1, Fgl2, Hspa4l,
Gbe1, Mmd2, Tyrobp, Pon3, Slco1b2, Aspg, Plekhb1, Klf4, Rsad2, Sh3bgrl3, Sirpa, Rac2, S100a9, Gstp3, Nt5dc1, LOC102555377, Hs3st6, Mtmr7, Plxnb1, Ube2k, Slc39a4, Ripk2, Acsf2, Gls2, Pla2g2a,
Spire1, St6galnac2, Asap2, Mbnl2, Hsph1, Zscan5b, Klf6, Lbhd2, Pla2g15, Stac3, Chsy1, Capn5, Cfd, Npw, Cnn2, Ppia, Myadm, Chi3l1, Dmgdh, Pla2g2d, Rcan1, Prmt2ip, LOC134484068, Sdc1, IGHM,
Hgd, Kctd9, Cebpd, Lcp1, H6pd, Syne2, Rbm39, Stat3, Eppk1, Ifitm3, CBM2, Spon2, Slc7a7, LOC100912041, Fga, Lyz2, Hykk, Rhof, Hdac2, Cygb, Cndp1, Cxcl9, Id2, Ica1, Amn1,
Arsk, C1qb, Atosa, Prune2, Fdft1, Nab2, Napsa, Fgl1, Rnf144a, Ramp1, Fcer1g, Pltp, Coq10a, Acly, Nectin3, Ackr4, Il7, Lipc, RGD1559600, Spink1, Dennd2a, Hmgcs1, Ifitm2, Letm1, Coro1a,
Chka, Tiparp, Gucy1b2, Acmsd, Acot13, Prxl2b, RT1-Da, NUDT10, Dcun1d2, Tubb4b, Pex19, Mrpl1, Ube2o, Tlr8, Abcg2, Aldh1a1, Rnaseh2c, Tlr1, Pou6f1, Slc27a5, Gfra3, Cd300a, Adhfe1, Pcolce, Fndc3b,
Stom, Rhd, Slc13a4, Inmt, Rgs10, Sort1, Usp46, Ass1, Rassf3, Greb1l, Krt79, Gulo, Bbox1, Pnisr, Tnfrsf21, Dbt, Scn1b, Dab1, Mup4l1, S100a11, Arpc1b, Tnfrsf1a, Rad23a, Pm20d2, Gstz1,
Isyna1, Ptgr1, Axl, Aldoa, Lpxn, Mturn, Elk3, Hemgn, Vim, Popdc2, Tkfc, Cryl1, Rab30, Trpm4, Lyl1, Slc46a1, Gpt, Selenoh, Il2rg, Xpnpep2, Abcg1, Vav1, Foxq1, Slc25a21, Slc25a25,
Tmem179, Tfrc, Fzd4, Grem2, Mt2, Mrps18c, Grn, Ttbk2, Ech1, Asns, Cxcl12, Igfbp7, Obp3, Alas2, Slc26a1, Chpf, Ppp1r9b, Ggct, Ltbp1, Irak1bp1, Phgdh, Qsox1, Fgf1, C8h11orf71, Arl6ip1,
Cd5l, Rmdn2, Tmem33, Lcp2, Olr59, Agxt2, Dusp1, C5ar1, Rbm26, Crem, Magix, Hck, Elapor1, Ahsp, Ipo11, Junb, Thbd, Cyp1a2, Rgs5, Fxyd5, Nol3, Arl6, Scly, Aadac, Cyp3a9,
Washc4, Tulp3, Adtrp, Klf2, Trim35, Cyp17a1, Per2, Kng2, Pabpc4, Eif2s3y, Acer2, C4bpb, Dcxr, Map2k6, Cyp2d4, Fyn, Ddx39a, S1pr1, Ctla2a, Nrep, Tspo, Rgs16, Tmcc2, Tubb2a, Msmo1,
Micu3, Lgsn, Myo18a, Epas1, Dhdds, Crip1, Ubash3a, Tmt1b, Slc7a2, Timp2, Ssr1, Gadd45b, Gcnt2, Ugp2, Atxn1l, Rbm47, Uroc1, Cry1, Pklr, Ebna1bp2, C2h4orf46, LOC102549726, Ctss, Rgs2, Crebzf,
Ripk4, Gchfr, Ca2, Nr1d2, Defa5, Btg3, Nme2, Ugt2b34l1, Lox, Cd99l2, Serpina3m, Sh3bgr, Hbb-b1, Cyp1a1, Ptk2b, Cyp2u1, Arsb, Ldah, Simc1, Usp33, Hgfac, Afp, Tmem98, Fkbp4, Ldhd,
Igfals, Cpb1, Gask1b, Jam2, Ssx2ip, Fmr1, Smpdl3b, Apoa4, PRSS43, Cxcl10, Fyb1, Lgmn, DSG1A, Mst1, Kiaa0232, Gas6, Pepd, Alox15, Ctsz, Pla1a, Fkbp5, Macrod1, Fdps, Prodh1, Slc17a3,
Abcc2, Ces1d, Oxct1, Nsmce3, Qdpr, Igsf6, Acat2, Fahd1, Cgn, Nxt2, Abhd3, Gtf2h4, Icoslg, Vipr1, Ratnp-3b, Inhba, Pilra, Ndrg2, Tpd52l1, Usp42, Sdr42e1, 2810025M15Rikl, Slc25a48, Ethe1, Dram1,
Jchain, Mlxipl, Serpinb1a, Rtn4, Ccl21, LOC100912602, Aldh5a1, Steap4, Lrp3, Nr3c1, Ergic1, Nupr1, Alox5ap, Ltc4s, Map7d1, Fxyd2, Anxa3, Csf1r, Ptprd, KIS2, Chordc1, Sfxn5, Slc34a2, Fmo3, Impa2,
Ddc, Lcn2, Endod1, Ppp1r18, Ivd, Slc17a2, Cd53, Akr7a3, Perp, R3hdm2, Cxcl16, Jak3, Cacybp, Wfdc21, Otc, Phlda3, Nectin2, Tmem176a, LOC684841, Cd63, Ramp2, Pcsk9, Phtf1, Plppr3, Parp4,
Ucp2, Serpina5, Slc23a2, Orm1, Npas2, Glipr1, Adora2b, Slc30a3, Slc13a3, Ppard, Cd93, Hamp, Ppp2r3a, Ggta1, Sec11c, Dtwd2, Stat6, LOC102550246, Arsl, Shisa3, Slc44a1, C1qc, Pabpc1l2a, Me3, Fn3krp,
Zfp933, Extl1, Abcc3, Itgb2, Sqle, Bkgd, Ccnd1, LOC102550606, Tagln2, Nek6, Scamp5, Adgrg2, Lepr, Tsku, Sez6, Pmepa1, Aldh1a3, Zfp90, Rnd2, Ybx3, Cyp2t1, Cdadc1, Tsc22d4, Gne, Hnrnpdl,
Fez2, Vwf, Atp2b2, Stra6l, Kynu, Bdh2, Nfkbiz, Tom1l2, Clec7a, Mdh1, Susd4, Gas5, Dbr1, Zdhhc23, Tm7sf3, Dcn, Tifa, Copg2, Lig4, Plscr1, Pla2g12a, Rdh5, Csf3r, Arhgef10l, Il1rn,
Atp8a1, Unc5cl, Slc4a1, Crb3, Zfp385a, Phkb, Ptprf, Cars2, Tmed3, Cd4, Capg, Cd9, Lima1, Sord, Stard5, Adgre1, Cant1, Cd38, Sds, SMS-PS, Acadm, S100a8, Sri, Selenbp1, Rig1,
Gstk1, Cd300c2, Rbfa, Khk, Ugcg, Igfbp2, Adss1, Cpsf6, Cav2, Idi1, Olfml3, Lbp, Zfp68, Mgst3, Myo1f, Asah1, Pf4, Slco1a6, Cxcl13, Ptprc, Itgav, Prss32, Erg28, Vopp1, Frk,
Tnfrsf9, Coxfa4l3, Anxa1, Cttnbp2nl, Gpx2, Procr, Npdc1, Ssb, Cd44, Psmd9, Nr1d1, Trim23, Osbpl3, Srsf2, Btg2, Abat, Gramd2b, Cyp2e1, Myof, Fam117a, Sorl1, Macrod2, Afg1l
